# LJP008 HA1E 24H-PD-0325901-0.12

Organism: Homo sapiens
Source: Enrichr library LINCS L1000 Chem Pert
Set type: genes differentially expressed after treatment with a drug or compound
Resource: https://clue.io/

Up-regulated or higher (31):
- AQP3 (aquaporin 3 (Gill blood group))
- AUTS2 (activator of transcription and developmental regulator AUTS2)
- BAMBI (BMP and activin membrane bound inhibitor)
- CALB1 (calbindin 1)
- CASD1 (CAS1 domain sialic acid O acetyltransferase 1)
- CD24 (CD24 molecule)
- CEACAM6 (CEA cell adhesion molecule 6)
- CFLAR (CASP8 and FADD like apoptosis regulator)
- CLIC3 (CLIC family member 3)
- CTSZ (cathepsin Z)
- DBI (diazepam binding inhibitor, acyl-CoA binding protein)
- DHCR24 (24-dehydrocholesterol reductase)
- GNAS (GNAS complex locus)
- GSN (gelsolin)
- ICAM1 (intercellular adhesion molecule 1)
- IFITM2 (interferon induced transmembrane protein 2)
- IL32 (interleukin 32)
- KLF4 (KLF transcription factor 4)
- NEFH (neurofilament heavy chain)
- P3H2 (prolyl 3-hydroxylase 2)
- PEG10 (paternally expressed 10)
- RTN2 (reticulon 2)
- S100A10 (S100 calcium binding protein A10)
- SC5D (sterol-C5-desaturase)
- SCPEP1 (serine carboxypeptidase 1)
- SLC6A8 (solute carrier family 6 member 8)
- SLPI (secretory leukocyte peptidase inhibitor)
- SMCO4 (single-pass membrane protein with coiled-coil domains 4)
- SPRR3 (small proline rich protein 3)
- SQLE (squalene epoxidase)
- TNNT1 (troponin T1, slow skeletal type)

Down-regulated or lower (26):
- ETV5 (ETS variant transcription factor 5)
- COL13A1 (collagen type XIII alpha 1 chain)
- FJX1 (four-jointed box kinase 1)
- EGR3 (early growth response 3)
- HOPX (HOP homeobox)
- DKK1 (dickkopf Wnt signaling pathway inhibitor 1)
- TRIB2 (tribbles pseudokinase 2)
- BEX3 (brain expressed X-linked 3)
- SLC16A3 (solute carrier family 16 member 3)
- EPHA3 (EPH receptor A3)
- PCK1 (phosphoenolpyruvate carboxykinase 1)
- TMEM204 (transmembrane protein 204)
- LRRN3 (leucine rich repeat neuronal 3)
- DOCK4 (dedicator of cytokinesis 4)
- CLGN (calmegin)
- F3 (coagulation factor III, tissue factor)
- PHLDA1 (pleckstrin homology like domain family A member 1)
- EGR1 (early growth response 1)
- CD44 (CD44 molecule (IN blood group))
- IGF1 (insulin like growth factor 1)
- CCND2 (cyclin D2)
- HBEGF (heparin binding EGF like growth factor)
- TCEAL9 (transcription elongation factor A like 9)
- LDB2 (LIM domain binding 2)
- GPX3 (glutathione peroxidase 3)
- GEM (GTP binding protein overexpressed in skeletal muscle)
